Set: CD97 knockdown 96h HT29
Species: Homo sapiens
Database: Enrichr library L1000 Kinase and GPCR Perturbations
Set type: genes differentially expressed after knockdown, knockout, mutation or overexpression of the named gene
Resource: https://clue.io/

Up-regulated or higher (300):
TRPM8, GEMIN4, TRPV1, VWA7, CCT8L2, GTF3C1, CCDC87, KIF25-AS1, PRPS1L1, IGH, SCN11A, SETD2, RXFP3, KMT2D, RPL4, NPAP1, FAU, BMP8B, CRYGB, ZBTB7A, CYP2U1, OR10H2, MAP2K5, CRABP2, KIF24,
MYH15, TAF7L, GIPR, LIM2, CACTIN, LCT, ST8SIA2, LOC79999, EEF1A1, WRAP53, GTF2F1, TCTN1, RGS11, ZFP64, BSN, CDK16, SELL, NR4A1, PIWIL2, RALGAPA1, TMEM209, SDC1, GPATCH8, ACVR1B, TTTY14,
LRRC8E, GRIK5, KCNE1, UBQLN3, RPL5, ZBTB3, TRPV5, PTH, GRIK3, IFNA1, RPS10, NTNG1, SLCO5A1, TESPA1, RUNX1, RNF8, SRY, TRMT44, SNTG2, BRD7P3, AANAT, MAGEB4, HS6ST1, MAP3K20, LIFR,
RPLP1, HCG9, ESRRA, TLX2, SYCP1, ASIC3, RPS24, DCC, TRMO, RFX3, WDR74, H3-4, WFS1, BAIAP2, EEF1G, USP19, RASGRF1, GRIN2D, ST8SIA3, TIAM2, ERCC1, KNL1, FANCC, OR1G1, CDC14A,
LOC100130354, B3GAT3, DVL2, SLC11A2, OPN1SW, KRT36, ZNF324B, RPL41, NPFF, IQCH, ZNF695, DOK3, THAP9, ABHD6, MKRN3, ABCG4, ZNF221, MAGEB3, PPP2R2D, ATP1A3, STAP2, NPVF, GPR135, PPIA, RGS12,
KDM4D, NDUFAF7, MPL, CCL16, RPL6, PABPC1, OR2J2, CNOT4, INPP4A, KIAA1661, HDGFL3, GCM1, TUBA8, RPL37, HR44, SPINT3, PHF20L1, KCND3, SPP1, BAZ2B, MAPK4, PPARA, YY2, ATP8A2, RPLP0,
IQCK, DIAPH3, RPS6, ULK4, KRTAP5-9, CRHR1, H2BC13, MROH9, SPHK2, TRMT2A, TBX4, PRX, TUBB7P, SMAD9, ACTG1, TMEM121, H4C7, CLEC1A, SMPD2, GPR173, SPAM1, OR1F2P, KRT84, SLC25A42, NOL10,
MAGEC3, DRICH1, PCBP3, LGALS4, HCRT, IFNA2, ALLC, SLC35F5, ARFGEF2, RPL23A, FAH, GNAT3, RPL30, OTUD7B, DNASE1, WRNIP1, DRG2, FOXN1, IGSF9B, LYN, MAB21L4, MOS, ABCB9, NYX, TXNRD3,
LCOR, AKAP10, NTN1, SLC38A1, PCDHB17P, ASIP, USP29, DHRS12, AGBL3, CNTLN, PAX7, PRDM8, MERTK, F2RL3, GFM1, KLHL35, ZNF335, N4BP2L2-IT2, OR11A1, LATS1, XYLB, DGCR5, ADAMTSL4, NCLN, BMP10,
CCP110, XCR1, NEU2, BRMS1, ZNF764, H2BC11, CENPO, ADGRF1, HMGB1, GUCY2F, RPL12, THG1L, PRDM5, ZNF287, GPLD1, CBR3, RPL21, F10, SIGLEC8, GPR25, NEUROG3, ADRB1, KDM4A, RBMX, OR2F2,
IL36A, ECSIT, EPPIN, RPS18, JAK3, WDR91, OR7A17, RPS20, LINC00837, OR6A2, SOCS3, REXO4, CNTN6, GGA2, CRACDL, TRPM3, TSSK1B, EIF4A1, RPL3, HLA-DRB6, CT62, FSCN2, ADRB3, ZNF41, SLC35C1,
RPS12, TNFSF11, TRMT9B, TPT1, SLC2A4, CIAO3, SPTBN2, ABHD8, CACNA1G, MYO7B, INO80B, ABCB11, RPS3A, MYBBP1A, P2RX2, DENND1B, HOXD10, GFRA2, ZNF3, RBMY2FP, ASCL2, B4GALNT1, PRKCH, E2F2, PPBPP2

Down-regulated or lower (300):
A4GALT, AAK1, ABCD2, ABCD4, ACADS, ACAP2, ACKR5, ACRV1, ACSBG1, ADAM20, ADAMTS13, ADAMTS7, ADAP1, ADCY10, ADD1, ADGRE5, ADORA1, ADRA1A, AKAP5, ALOXE3, AMOT, ANKS1B, AOC2, AOC4P, APAF1,
APBA1, ARHGAP1, ARHGAP24, ARHGAP33, ART1, ASAP1-IT1, ATAD2B, ATF7, ATP2C2, ATP6V1D, BCL2, BFSP2, BIRC5, BLTP1, BTN2A3P, C11orf21, CACNA2D1, CACNB1, CACNG1, CACNG5, CASQ1, CCDC85B, CCHCR1, CD63, CDC20,
CDX4, CLCN1, CLDN11, CNGB3, CNTNAP3B, CREB5, CRX, CSF2, CT55, CTNNA3, CYLC1, CYLC2, CYLD, CYP2A7P1, CYP2C19, CYP3A43, DCAKD, DCTD, DENND2D, DGCR8, DHODH, DLX6, DNAH2, DOCK10, DOCK5,
EAPP, ECH1, ELK4, ERC2-IT1, ETV3, EXOG, FAM90A1, FCN2, FEM1B, FGD2, FGF20, FKBP4, FOXE3, FOXL1, FOXP3, FUT7, GAA, GAPDH, GDF2, GDNF, GEMIN7, GGA1, GGTLC2, GHR, GLP1R,
GOLGA2P5, GP1BA, GPR161, GRIA3, GUCY1B2, GYPE, HAUS5, HERC3, HMGCR, HOXB3, HTR1E, HTR2C, HUNK, HUWE1, HYAL4, ID2B, IDI2-AS1, IDUA, IFNA6, INSL5, IRS4, ITGA2B, JPH2, KCNA2, KCNC2,
KCNC3, KIAA0485, KIR3DX1, KIT, KLHL1, KLK15, KRT83, KRT9, LCAT, LDB3, LIMK1, LIMS2, LINC00260, LIPC, LLGL1, LOC100131510, LOC100134713, LOC100294145, LOC400084, LOC647070, LPAL2, LPCAT3, LRRC40, LSM14A, LYZL6,
MADCAM1, MAX, MFAP3L, MINDY2, MKI67, MKRN7P, MLEC, MLLT11, MOGAT2, MPP2, MRPS18C, MTMR8, MYL10, MYLK, NACA2, NAGLU, NCAPG, NEURL1, NKIRAS2, NOSIP, NPEPPS, NPHS2, NPY2R, NUP214, NUP54,
OCLM, OR12D2, OR2H2, OR5I1, PAX3, PBRM1, PCDHA5, PCDHB1, PDLIM7, PIGF, PIK3C2B, PIWIL1, PKD2L2, PKNOX1, PLA2G6, PLAAT2, PLEKHA5, PLEKHG3, POFUT2, POLH, POM121, POPDC2, POU3F4, PPFIA2, PPP1R2,
PREX2, PRKACG, PRMT2, PROS1, PRR34, PSMD7, PWP1, QSER1, RAB28, RAB35, RAD51B, RAD51D, RASGRP2, RBBP9, RBPJL, RFC1, RGS6, RHEB, RHO, RIF1, RND2, RNF126P1, RNF2, RPGRIP1, RPL27,
RPL3L, RPL9, RPS13, RSPH6A, RXRB, SAMD4A, SBF1, SCNN1G, SEMA7A, SEMG2, SGCD, SH2D3C, SH3BP2, SHC3, SLC15A1, SLC35A1, SLC66A1, SLC6A11, SLC75A1, SNTB2, SORBS1, SPATA31C2, SQSTM1, STK38, STX12,
STX17, SYDE1, SYNE2, SYPL1, TAAR3P, TACR2, TAPT1, TAS2R14, TAS2R4, TBC1D29P, TBX2, TBX6, TECPR2, TEDAR, TEX13A, TEX13B, TFDP1, TFEB, TM2D1, TNNI3K, TNXB, TP63, TRGV5, TRIM48, TRMU,
TRPC7, TSPAN32, TTTY2, TUB, TUBA3C, UBA6, UFSP2, UNC93A, WNT8B, WRAP73, XKR8, YIPF4, YTHDC1, ZBED4, ZC3H7B, ZKSCAN3, ZKSCAN5, ZNF235, ZNF280A, ZNF280B, ZNF614, ZNF76, ZSWIM1, ZSWIM8, ZXDB
